GPX1
Homo sapiens, CM4AI KOLF21J CRISPRi Gene Perturbation Atlas, Harmonizome

Up-regulated genes (208):
TREH, MYH13, NR3C2, MYC, TREM1, TPRX1, FAM163A, EIF4E3, OXT, SH3TC1, ADAM7, INCA1, SCRT1, UBE2U, NCOR2, C1orf87, SULT6B1, PLAAT5, SPDYE4, ID1, CPA2, PRB1, FGR, RHPN1, ATXN7L3,
CPXM1, MS4A14, TMEM132D, POU3F2, ZNF333, FPR1, RASSF6, HES3, HLA-DPB1, ATP13A5, SYNM, PTAFR, FUT5, PCOLCE2, CYP26A1, SCNN1B, TEX101, DNAI2, DGCR6, PCDHGB1, OXER1, THRSP, DHX58, CES4A, ZNF511,
CD6, SULT2A1, FCN3, MMP19, KCNF1, REXO2, BARX2, OTOF, GRIA4, CABCOCO1, SLC29A3, DNAH12, MDP1, CYP1A2, SLC26A4, FAM240B, PPP3CA, GRAPL, MORC1, GIMAP7, ZMYND12, BHMT2, DNM1L, PYGO2, PDLIM2,
C9orf43, SMIM31, NCR3LG1, TMIGD2, PTK6, FRG2C, ELAVL4, FOSB, LGALS7B, RP1, GDPD4, MIMS1, CXorf58, DYNLT4, P2RX4, AZGP1, KIF18A, SPI1, MZB1, ZNF24, HNF4A, SLC30A1, GMPR2, TMEM236, WDR41,
SFTA2, SLC26A1, TBC1D5, RYR1, MYL5, PACS2, COX6A2, OR5P2, CLEC12A, MOG, HHATL, GALR2, TTC22, RGCC, PPP1R3A, SLC11A1, PNMA6F, ANKRD13A, GALR3, CPED1, ZCCHC12, OR52E5, RAB5A, MS4A4E, PGBDF,
GP1BA, AQP8, ST18, C3orf22, FAM209A, FOXN1, PRDM6, MS4A15, OOSP1, OR3A3, LSM3, OR7D2, CYLC2, ERVV-1, GPR26, UCP1, IL16, DRD5, PLA2G2C, FGD2, ANKRD61, TSC22D1, FOXP3, C2orf78, NPPC,
MUC13, TMEM163, ACVRL1, FOXL1, SI, CPB2, NR1H4, FBXO39, SH2D7, SYT15B, PENK, CPT1C, DAW1, ENTPD6, SLC52A1, SMIM22, APOA1, CIMIP3, YIPF1, HYOU1, NEUROD2, ZNF280C, FAM222A, TMEM88, SHC3,
POM121L2, TG, ZBTB10, TIGIT, LRRC71, SLC9B1, SMIM17, GATA2, LRRC32, ORM2, WNK4, DCAF4L1, C22orf42, GAD1, CLDN16, OR52K1, TEX26, SLC17A3, HRH4, C7orf57, ENTPD3, IGF2, GRIN1, DIO1, MRLN,
WNT10B, DLX4, IL17B, UROC1, FAM241A, HUS1B, TSLP, GJC2
